MAP3K8 knockdown 96h HCC515
Homo sapiens, Enrichr library L1000 Kinase and GPCR Perturbations

Set type: genes differentially expressed after knockdown, knockout, mutation or overexpression of the named gene
Resource: https://clue.io/

Up-regulated or higher (300):
ABCC3, ABCC6, ABHD18, ABHD4, ACSM5, ADAM10, ADAMTS9, AKAP4, AKIP1, AKTIP, AOAH, AP2A2, APOB, ARHGEF9, ARL6IP1, ARMH3, ARSL, ATF7, ATP6AP2, ATP6V0B, AXIN1, B4GALNT1, BAZ2B, BCL7C, BHMT,
BORCS6, C11ORF48, C11orf58, CACNA2D1, CAD, CARD14, CCDC15, CCDC40, CCND3, CCT6A, CD4, CDK9, CEBPG, CENPE, CEP164, CHAC1, CHIA, CHRNA6, CLCN4, CNTLN, COL8A1, COPS8, CRHR2, CRISP1, CRISPLD2,
CRYGD, CSNK1G1, CST8, CTTN, CWC25, CYP51A1, DALRD3, DCAF10, DCAF17, DCAF7, DCAF8, DCTN1, DDB1, DEFB1, DFFB, DIAPH2-AS1, DNAJA2, DNAJB2, DRD4, DYNC1I1, DYRK1A, ELF1, ENGASE, ENTPD7, ERC1,
ERCC2, ERG28, ERMAP, EXOC7, EXTL3, FAM106A, FARS2, FAXDC2, FBXL12, FBXL15, FBXW4P1, FEM1C, FRAS1, FRY, FSHB, GID4, GLRB, GOLPH3L, GOT1, GPER1, GRAP2, GUSBP11, H1-6, HAAO, HERC4,
HESX1, HFE, HIKESHI, HMGN1, HMOX1, HNF4G, HNRNPK, HNRNPUL1, HOXA5, HOXC13, HOXC4, HRH4, HSPB1, HTR2B, IGKV1-5, IGLL3P, IL19, INSL3, INTS14, IPO7, IQSEC3, IRF9, ITPR2, KHDRBS1, KIAA1654,
KIF14, KMO, L2HGDH, LAMA1, LAPTM4A, LGI2, LILRA1, LINC01565, LMTK1, LOC100134713, LOC644450, LRPPRC, LRRC37BP1, MARS1, MBL1P, MEAF6, MED13L, MED18, MEX3D, MFAP1, MINDY2, MOCS3, MORF4L1, MORF4L2, MPZL1,
MSX1, MSX2, MTAP, MTMR14, MTNR1A, MUC1, MVD, MYCNOS, MYH15, MYL12A, MYO15B, MYO6, NBPF10, NCOA4, NCOR2, NF1, NOD1, NPDC1, NPHS2, NPY4R, NXPE3, OGA, OGG1, OIP5, ONECUT1,
OR12D2, ORC3, P2RX4, PABPN1, PCDHA2, PCDHA5, PER3, PHACTR4, PIK3R3, PIP4K2B, PKDREJ, PLA2R1, PLEK, PMCH, PMM1, PNN, POGLUT1, POLR2B, PP14571, PPIP5K1, PRCC, PROC, PRY, QSER1, QTRT1,
RAB11FIP5, RAB40B, RAD17, RARS2, RASAL2, RBM12, RBMS2, RCC1, RECQL5, RNASE4, RNF220, RNF40, ROGDI, RPL13A, RPL19, RPL23A, RPL37, RPL7, RPL7A, RPLP0, RPS2, RPS20, RPS8, RRAS, RREB1,
RXRB, SAMD14, SAMD4A, SCO2, SCRN3, SEC22A, SERPINB13, SGCB, SHMT2, SIGLEC9, SIM1, SKP1, SLC13A1, SLC1A7, SLC25A22, SLC25A31, SLC34A2, SLC35E1, SLC7A1, SLTM, SMAD4, SMIM8, SNX29P2, SNX3, SOCS2,
ST3GAL4, STAM2, STIMATE, STX2, SULT1C2, SYMPK, SYP, TACR3, TACSTD2, TAS2R14, TAS2R4, TBCB, TCF4, THTPA, TLN1, TLR3, TMEM135, TMUB2, TNFSF18, TRGV5, TRIM28, TRIM3, TRMT2B, TRPM3, TSC22D3,
TSPAN32, TSPAN9, TXNRD1, UBXN8, VPS13C, VPS35, VPS45, VWF, WDR45B, WRNIP1, XYLB, ZBTB6, ZC3H7B, ZFP69B, ZFR, ZIC1, ZKSCAN5, ZNF142, ZNF16, ZNF34, ZNF576, ZNF638, ZNF696, ZNF764, ZNF839

Down-regulated or lower (300):
SRY, SYTL2, H2AZ2, MTA2, ODF1, EIF1, UNC93A, RBMY2FP, DRD2, TRAK2, DLEC1, TSSK1B, AANAT, DNAAF8, ZNF484, AKIRIN2-AS1, ACOX2, ETV3, PTTG2, TTF1, GMPS, METTL5, OR2F1, BCKDK, SCAMP3,
MUC4, UBXN4, THAP3, PASK, TCP10L, BMP8A, IGF2R, CAPN11, RPL3L, DIAPH2, ERC2-IT1, TNNI3K, WFDC8, NMT1, GPR132, FSCN3, GTPBP10, TDRD12, PCCA, LPCAT4, DDX52, LRRC3, CRBN, C13ORF41, POU3F4,
GABRQ, LMAN2, ZNF467, VIPR2, PACS1, WIPF1, LRRC41, KCNN1, ALX3, MUSK, CEMIP2, KLHL35, MDH2, MYO7B, JAK3, OBSCN, SETMAR, PHLDA2, MKRN3, IL17A, SPACA1, IGHA1, ATG2B, WNT1, CYBRD1,
ADRA1A, PARM1, HRC, HCRT, APC2, ZNF423, CDC14A, KIF11, SEC14L4, PLXNB3, GRIA3, ZNF292, ST20, PEX7, TTI2, TMEM238L, PPEF2, RIBC2, GCC2, FOXL1, CCAR2, CLK3, PKMYT1, FHL2, KCNJ10,
POP1, OR10C1, ZC4H2, DCHS2, PIAS4, TUBA4B, PCIF1, SLC17A2, TSGA10, CKAP5, SDC1, MRPL49, CACNA1E, RAB40AL, SUCLG2, MMP16, BUB1, GHSR, DNAH7, HTR5A, HLA-DOA, C1QTNF3, ABHD8, ZMYND10, TFDP3,
SETBP1, NEB, RGS13, DSCAM, PSMB2, LIMK2, SARDH, RHOC, SPAG11A, PSPN, GFRA3, EIPR1, LIMS3, MRPL33, DTNB, AZGP1P1, GALR3, TSSK2, NPBWR2, TXNRD2, SPA17, CNNM1, LDB3, MTHFS, GRIP1,
SLC7A8, CNKSR2, ESRRB, ST8SIA3, HSPA1L, CACNG1, ASIC4, SLIT1, CCDC134, PKNOX2, TACC1, SCAMP2, CC2D1A, OPRL1, TCEAL2, RPS6KA4, BCHE, BFSP2, MRPS14, NUBP2, HGH1, USP2, TACR1, ZNF148, SEMA4G,
EPB41L5, LALBA, STX1A, ARID3A, AKAP3, LENEP, TPSG1, BIRC5, SHH, GUK1, HS3ST3B1, NPIPB3, UTP25, NR2F6, NRF1, KRT37, MEAK7, LZTS1, FBXO40, TCTA, WTAP, GPR137, DYM, PIK3C2B, ATP5F1C,
GALR1, TULP1, NPHP4, SEPHS1, THNSL1, MS4A2, YPEL1, CRYBB1, PNMA2, CCDC121, CDR2, MXD3, SSBP1, HOXD9, MTSS2, ADAM22, CDK20, CACTIN, FANCC, XKR8, SAXO6, CACNB1, PPP1R3D, RWDD2A, RRBP1,
FLRT1, NPPA, PPARA, PRDM5, SPAG11B, ATP2B3, PTPRT, BMPR1A, CAMK2G, KIFBP, SLC5A5, GATA1, RASL10A, RALGDS, MRPL52, LMOD1, RUNX2, ZCWPW1, C10orf95, ATRNL1, PHF3, HTR4, DR1, NPAP1, KCTD5,
FOXE3, PIGC, GEMIN8, ZNF205-AS1, NUP88, ZNF611, LOC57399, NSUN7, ADGRB3, H6PD, DYNC2H1, NEO1, BTK, KDM1A, RPL32, FGFBP1, ABCC9, RBFA, SYNJ2, OXT, DDO, PRG3, BRD3OS, PHKG1, IER3,
H2AC25, MTF2, ELAC2, KIF25-AS1, FZD9, NTN1, HDDC2, PLA2G3, GPR27, ASNSD1, IL9R, TOP2B, SYT5, DUSP21, EDAR, TAB1, HOXB8, ARL4C, PACC1, PIK3C2G, AUNIP, NPR1, GADD45A, PTPN22, SHANK1
